Gene list: Differentially Expressed Soluble Proteins In Cerebral Cortex Of 12 Wk R6/2 Mice PXD004973
Species: Homo sapiens
Database: Enrichr library HDSigDB Human 2021
Set type: gene signatures collected for Huntington's disease research
Resource: https://www.hdinhd.org/

Genes (902):
ABCA8, ABCB7, ABCF3, ABCG4, ABT1, ACSL1, ACTB, ACTC1, ACTN4, ACTR3B, ACTR5, ACY1, ADAM22, ADARB2, ADAT1, ADCYAP1R1, ADSL, AEBP2, AFG2A, AGA, AGTRAP, AHNAK2, AIDA, AIG1, AIMP2,
AKAP5, AKR1B1, AKR1B10, AKR1B15, ALDH18A1, ALDH5A1, ALG1, ALG1L2, AMFR, AMMECR1, ANAPC1, ANK2, ANK3, ANKRD13B, ANKRD34B, ANLN, APEX1, APOE, ARF5, ARHGAP12, ARHGAP29, ARHGAP35, ARHGAP44, ARHGEF2, ARL15,
ARL6, ARMCX1, ASB3, ASF1B, ASL, ATE1, ATG3, ATIC, ATP11C, ATP2A2, ATP2B1, ATP2B2, ATP6AP2, ATP6V1G2, B3GALT4, B3GALT5, B4GALT4, B4GALT5, B4GALT6, B9D1, BAALC, BAIAP3, BCAT1, BCL2L13, BDNF,
BLOC1S6, BMP1, BRI3BP, BTBD8, BUB1B, C2CD4C, C2CD5, C5AR1, CABLES2, CACNA1E, CACTIN, CADM1, CALB1, CALY, CAMK2A, CAMKK1, CAMKK2, CAP2, CAPRIN1, CAPZB, CARS2, CASC3, CASTOR1, CBY1, CCDC136,
CCDC170, CCDC177, CCDC187, CCDC80, CCDC9, CCNL2, CCPG1, CCT4, CD164, CD200, CD300LD, CD300LF, CD302, CDADC1, CDC20, CDC37, CDC37L1, CDC45, CDC7, CDH13, CDH22, CDK20, CELF2, CELF3, CENPH,
CEP112, CEP192, CEP89, CES1, CES1P1, CFAP298, CFAP45, CFAP97D1, CHD5, CHEK2, CHIC2, CHL1, CHRAC1, CHST1, CIAPIN1, CLCN1, CLCN2, CLEC4E, CLEC7A, CLIC6, CLSTN3, CLU, CMTM7, CNBD2, CNKSR2,
CNNM1, CNNM3, COA6, COCH, COL15A1, COMMD6, COMMD9, COMP, COPE, COPS8, CORO1B, CORO1C, COX17, COX7A2, COX7A2P2, CRAT, CRYAB, CSF1R, CTCF, CTDSP1, CTNNBL1, CTNND2, CX3CR1, CXADR, CYB5R1,
CYCS, CYCTP, CYRIA, DAG1, DAGLA, DAZAP2, DBN1, DCAF1, DCAF17, DCTN1, DCTN2, DCTN5, DCTPP1, DCUN1D5, DCX, DDI2, DDT, DDTL, DDX17, DDX23, DDX27, DEAF1, DENND2B, DET1, DGAT1,
DGKE, DHFR, DHFR2, DIO2, DLAT, DLD, DLG3, DLGAP2, DMAC1, DMTF1, DMXL1, DNAAF1, DNAAF3, DNAJA2, DNAJB7, DNAJC6, DOK2, DOP1A, DPAGT1, DPF1, DRAM1, DST, DTD1, DTWD1, DTX3,
DUSP3, EBAG9, ECEL1, ECI2, EEF1D, EFEMP2, EFHD1, EFHD2, EGR1, EHD3, EIF1, EIF4H, ELAC2, ELF2, ELF3, ELMOD1, ELOVL2, ELOVL7, ENPP2, ENTPD6, EPB41L3, EPHA3, EPM2A, EPSTI1, ERC1,
ERC2, ERCC4, ERI3, EVC, EXO5, FABP5, FABP5P3, FAIM2, FAM120A, FAM161A, FARS2, FBLIM1, FBP1, FBP2, FBXL4, FBXL6, FBXW12, FBXW4, FDPS, FEZ2, FH, FHL1, FKBP10, FKBP3, FKBP5,
FMO1, FNBP1, FOXP4, FRAT1, FRAT2, FRMD6, FRRS1, FRS2, FSIP1, FXYD5, GABRA4, GABRA5, GABRB1, GABRG1, GAPVD1, GAREM1, GDE1, GDPD2, GEMIN6, GFOD2, GGACT, GGNBP2, GIT2, GK2, GLG1,
GLT1D1, GLYCTK, GNAT3, GNPTAB, GOLPH3, GON4L, GPM6A, GPR155, GPR75-ASB3, GRIA4, GRM5, GSE1, GTF2A1, GUSB, GYG1, H1-2, H2BC13, H2BC5, HAAO, HADH, HAUS6, HEPH, HEXIM1, HIC2, HIF1AN,
HIP1R, HIPK3, HMGN3, HNRNPA3, HNRNPC, HNRNPCL1, HNRNPCL2, HNRNPCL4, HNRNPDL, HNRNPF, HNRNPH3, HNRNPLL, HPCAL4, HPRT1, HRG, HSD17B12, HSP90B1, HSP90B2P, HSPA12A, HSPA1A, HSPA1B, HSPE1, HYPK, ICOSLG, IFT22,
IFT43, IMMT, IMPA1, ING1, INIP, INPP4A, INSR, IPCEF1, IQSEC2, IRGM, ISLR, ISOC2, ITIH4, ITPKA, ITSN1, KAT2A, KAT2B, KATNAL2, KAZN, KCND1, KCNIP3, KCNIP4, KCNJ2, KCTD16, KIAA0586,
KIAA1143, KIAA1217, KIAA1549L, KIF21B, KIF7, KIF9, KLF13, KLHDC2, KLHDC7A, KLHL35, KMT5A, KMT5B, KNOP1, KRT81, KRT83, KRT86, L2HGDH, LAMP5, LAMTOR2, LASP1, LAT2, LDB3, LGALSL, LIN54, LINGO1,
LOXL2, LOXL3, LRP4, LRPAP1, LRRC40, LRRC46, LY6G6E, LYNX1, LYNX1-SLURP2, MACF1, MAD2L1BP, MAFG, MAGEH1, MAP1A, MAP2, MAP2K6, MAP3K1, MAP3K15, MAP3K20, MAP4, MAP7D2, MAPK8IP2, MAPK8IP3, MAPKAPK2, MAPRE2,
MAPRE3, MARCHF7, MAST4, MATN2, MCCC1, MCEMP1, MDP1, MECR, METAP1, METTL27, MFSD2A, MGME1, MIEF1, MIER1, MIF, MILR1, MINDY3, MINK1, MKRN1, MKRN4P, MLF1, MLF2, MMACHC, MMP16, MMP24,
MMS19, MOCOS, MON1B, MORF4L2, MPLKIP, MPP2, MPP3, MRI1, MRPL21, MS4A7, MSI2, MSMO1, MSRB1, MSRB3, MT-ATP6, MT-ATP8, MT-CO3, MT-ND1, MT-ND3, MT-ND5, MYH6, MYL4, MYO1D, MYOM1, NAB1,
NAB2, NAP1L4, NAPA, NAPSA, NASP, NAT1, NAT2, NAXE, NCAM1, NCF2, NCOA3, NCOR2, NDFIP2, NDUFB8, NDUFS7, NECAB3, NEFM, NEK4, NELFCD, NFATC2IP, NFKBIA, NGB, NIPA2, NIPAL1, NME3,
NME6, NOA1, NOC2L, NOCT, NOP16, NOSIP, NPC1, NR2C2AP, NR4A3, NRBP1, NRF1, NRN1, NSFL1C, NT5DC3, NUCB1, NUCB2, NUDT16, NUDT18, NUDT21, NUDT22, NUMBL, NUP50, NXT1, OBSCN, ODF2,
OLIG1, OLR1, ORC1, OSBPL10, OSBPL3, OSTC, OTOF, OTUD1, OTUD7A, OVCA2, OXR1, P2RY6, P3H1, PADI4, PAK2, PALLD, PALM2AKAP2, PARD6A, PARD6G, PARL, PARP1, PCBD2, PCBP2, PCM1, PCP4L1,
PCYT1B, PDCD11, PDCD6IP, PDCD7, PDE1A, PDE4B, PDIA6, PDK2, PDSS2, PEA15, PEDS1, PEDS1-UBE2V1, PEF1, PELP1, PFDN2, PGAP1, PGAP4, PGRMC1, PGRMC2, PHACTR1, PHF5A, PHKA1, PHKA2, PIGN, PIN1,
PINX1, PIP4K2C, PITPNM2, PKD1, PKP4, PLD3, PLEC, PLEKHA3, PLEKHA7, PLPP1, PLPP2, PLXNA1, PMEPA1, PNN, PNP, POLD4, POLDIP3, POLE, POLG2, POLR3A, POP7, PPFIA1, PPFIA4, PPP1R9A, PPP1R9B,
PPP2R3C, PPP2R5B, PPP2R5C, PPP3CA, PRDX3, PRDX4, PRKCD, PRKDC, PRKN, PRMT1, PRMT2, PRMT3, PRPF3, PRPF31, PRR15, PRRC2C, PSEN1, PSMA1, PSMG1, PSMG2, PTBP1, PTPRD, PTPRF, PXK, PYGM,
QTRT1, RAB11A, RAB15, RAB27A, RABEPK, RAD1, RAD18, RAD9A, RALGPS2, RAMP1, RAP1GDS1, RARRES2, RBMXL2, RDH10, RDH13, RECK, RELCH, RFX3, RGS1, RHEBL1, RHOJ, RIMS1, RIOX2, RLIM, RNASE4,
RNF220, RNFT1, RNPEP, ROR2, RP2, RPA1, RPA2, RPAIN, RPH3A, RPN1, RPS14, RRP8, RSU1, RUVBL1, RWDD2A, RYR1, S100A14, S100B, S1PR3, SACK1D, SAMD8, SASS6, SCAMP3, SCCPDH, SCEL,
SCG2, SCYL1, SCYL2, SDR39U1, SEC14L5, SEC31A, SELENBP1, SEMA4G, SEPHS1, SEPHS2, SEPTIN3, SERAC1, SERINC1, SETBP1, SEZ6L, SF1, SGMS2, SGTA, SGTB, SH3BGRL, SH3BP1, SH3BP5, SHANK1, SHANK3, SHISA5,
SHROOM2, SHROOM4, SIGLEC1, SIGLEC24P, SIGLECL1, SIK3, SIKE1, SKA3, SKP2, SLC22A4, SLC22A5, SLC25A30, SLC2A5, SLC30A3, SLC38A1, SLC38A3, SLC40A1, SLC4A10, SLC6A1, SLC6A17, SLC7A3, SLCO1A2, SLFN12, SLFN12L, SLURP2,
SMAD9, SMARCB1, SMARCC2, SMC5, SMCHD1, SMPX, SMYD3, SNAP25, SNPH, SOCS6, SON, SPAG6, SPARC, SPATC1L, SPCS3, SPEF2, SPPL3, SPTBN1, SPTBN2, SRCIN1, SRD5A3, SREBF1, SREBF2, SRP19, SRPRB,
SRSF10, SRSF3, SSNA1, ST3GAL2, ST6GALNAC4, STAG1, STEEP1, STK32B, STK36, STK4, STOML2, STX16, STX1A, SUGT1, SUMO2, SUMO3, SUSD5, SYNGAP1, SYNJ2, SYNPO, SYT10, SYT11, SYT12, SYT2, SYT6,
SYT7, SYT9, TACC3, TAF2, TARDBP, TARS2, TAS2R4, TBC1D25, TCF12, TCHP, TCIRG1, TECPR2, TEKT1, TF, TGM2, THBS4, THRAP3, TIMMDC1, TLR2, TLR6, TMEM176A, TMEM179B, TMEM254, TMEM260, TMEM41B,
TMEM50A, TMEM65, TMEM97, TMPRSS11CP, TMPRSS13, TMSB15A, TMX1, TNFAIP8, TNNC2, TNNI1, TOB2, TOM1, TOM1L2, TPD52, TPP1, TPPP, TRAP1, TRAPPC5, TRH, TRIL, TRIP11, TRMT10A, TRPM2, TSC1, TSC22D3,
TSPAN2, TSR1, TTC21B, TTC23, TTC32, TUBA3C, TUBA3D, TUBB4A, TULP1, TULP3, TWSG1, TXNDC17, UBA2, UBE2J1, UBE2L6, UBLCP1, UBN2, UBQLN2, UBQLN4, UCHL5, UFM1, UFSP2, UGT8, UMPS, UNC13B,
UNC93B1, UQCRC1, USO1, USP14, USP19, VAC14, VAMP1, VAMP2, VASH1, VKORC1, VNN1, VPS35, VPS37C, VTA1, VTI1A, VTI1B, WASF3, WDR41, WDR53, WDR91, WRAP73, WSCD1, WTAP, WWP2, WWTR1,
XPNPEP1, XPOT, YTHDC1, YWHAG, YWHAH, YY1AP1, ZBTB20, ZBTB22, ZBTB32, ZBTB43, ZCCHC12, ZCCHC18, ZCRB1, ZEB1, ZFP36, ZNF263, ZNF319, ZNF346, ZNF414, ZNF451, ZNF580, ZNF593, ZNF654, ZNF706, ZNF740,
ZSWIM8, ZWINT
